Organism: Homo sapiens
Source: Enrichr library LINCS L1000 Chem Pert
Set type: genes differentially expressed after treatment with a drug or compound
Resource: https://clue.io/

Up-regulated or higher (62):
AAK1 AASS ABAT ABCA1 ACTL6B ADGRB2 ADH5 ADRA1A ALDOB AMDHD2 AMT AMZ2 ANKRD12 APBB2 B3GALT1 BMP8A BNC2 C2orf68 CARD10 CARHSP1 CASKIN2 CCNF CCR3 CD40 CD81
CD93 CDHR1 CHN2 CLN3 CTTN CYP2R1 DTL EP300 ERGIC3 ERLIN1 ESR1 EXOG FAM234B GAP43 IL16 INVS ITCH KANSL1L KCND3 LOC100170939 LOC389906 MBNL2 MEIS3P1 METTL4 MTMR7
NCR3 NEMP1 NOC2L PROS1 PTK2B RNF34 RPAP1 SMC1A SYNGR3 TBC1D1 TMEM258 USP14

Down-regulated or lower (26):
ATP2B4, RNASEH2A, PGRMC1, SSTR3, CYP51A1, IKBKB, SLC22A1, ZNF862, SLC39A4, CHD7, ATXN2L, GNL3L, RPS6KA1, ESRRA, TCERG1, CMA1, SNAPC3, CORO1A, ZNF91, ATRX, CAPN9, ZNF821, OXCT1, MPP3, CPSF7,
CDC42

Gene set: CPC013 MCF7 24H-st019365-10.0
